Expression In Striatal Cells Of HdhQ109 HD Mice GSE42107
Mus musculus, Enrichr library HDSigDB Mouse 2021

Study: GSE42107
Set type: gene signatures collected for Huntington's disease research
Resource: https://www.hdinhd.org/

Genes (1432):
A1cf, Aaas, Abat, Abca1, Abca2, Abca3, Abca6, Abcb7, Abcb9, Abcc3, Abcc9, Abcd1, Abcf2, Abcg5, Abhd16a, Ablim3, Acaa2, Acin1, Acsf2, Acsl4, Actn4, Acyp2, Adad2, Adam33, Adamts2,
Adamts4, Adamts5, Adat1, Adck5, Add3, Adgrv1, Adh7, Adra2b, Aebp2, Aff4, Afmid, Agbl2, Ahnak, Aifm3, Ak2, Akap10, Akt2, Aldh16a1, Aldh1a3, Aldh3a2, Alg6, Alpk1, Alpk2, Ambra1, Amd1,
Amot, Anapc10, Angpt1, Ankrd11, Ankrd22, Ankrd33b, Ankrd6, Ankrd60, Ankrd9, Anks1b, Antkmt, Anxa13, Ap1ar, Ap1g2, Ap1s3, Ap2b1, Apbb1, Apip, Arap2, Arfgap2, Arhgap21, Arhgap24, Arhgap25, Arhgef25, Arhgef38,
Arid3b, Arl11, Arpc1a, Asap2, Asb2, Asb5, Asb6, Asb7, Asl, Atoh7, Atp11a, Atp2b2, Atp6v0d1, Atp7b, Atxn7l3, Avl9, Avpi1, Axdnd1, Axl, B3galnt2, B3galt1, B3galt2, B3gnt5, B3gnt9, Bag2,
Batf, Bbc3, Bbs1, Bbs7, Bcat2, Bcl2, Bcl6, Bdkrb2, Bfar, Bfsp2, Bicdl2, Blnk, Bloc1s6, Bmp1, Bmpr1b, Bmx, Bola2, Bpifa2, Bpifb2, Bpifb6, Bptf, Brat1, Brd4, Brdt, Bri3,
Brip1, Brix1, Brme1, Bsg, Btbd1, Bzw2, C1qc, C1qtnf3, C1qtnf4, Cab39l, Cacfd1, Cachd1, Cacna1a, Cacna1g, Cacna2d3, Cacng1, Calhm2, Calhm5, Camk1d, Camk2a, Camsap1, Cap1, Capza3, Carmil1, Cars2,
Cask, Cbr1, Cbx5, Cby2, Cc2d2a, Ccdc137, Ccdc169, Ccdc178, Ccdc182, Ccdc186, Ccdc50, Ccdc57, Ccdc63, Ccdc83, Ccdc88b, Ccdc9, Ccdc93, Ccl17, Ccm2, Cd27, Cd2ap, Cd2bp2, Cd6, Cd79b, Cd8a,
Cdc40, Cdc42bpa, Cdc7, Cdh11, Cdh13, Cdh24, Cdk19, Cdk2, Cdkl4, Cdrt4, Ceacam19, Ceacam2, Cecr2, Celsr1, Celsr2, Cenpb, Cenpo, Cenpq, Cenpt, Cep41, Cep44, Cep68, Cep70, Cers6, Cfap44,
Cfap58, Cfap91, Cfdp1, Cfhr2, Cfi, Cgn, Chmp1b, Chmp2a, Chmp4b, Chn1, Chrna1, Chrna2, Chrna3, Chst12, Ciao2b, Cib1, Cimap2, Ckap4, Cklf, Ckm, Clasp1, Clasp2, Clec14a, Clec7a, Clic4,
Clint1, Clip1, Clip3, Clk2, Clpb, Clrn3, Clspn, Cmtr1, Cnbp, Cnot2, Cnot6, Cnot8, Cnot9, Cnpy3, Cntrl, Cntrob, Col14a1, Col27a1, Col7a1, Cope, Cox15, Cox8c, Cpeb2, Cpeb4, Cplx3,
Cpsf3, Cracr2a, Cracr2b, Crct1, Crhr1, Crlf3, Crls1, Crtc1, Cryba4, Crybg3, Crygs, Csf2, Csf3r, Csmd3, Csnk1g1, Ctc1, Ctif, Ctnna2, Ctns, Ctu1, Cul1, Cul3, Cxcl13, Cxcl9, Cyb5b,
Cyb5d2, Cyb5rl, Cyth1, Cyth3, Dact1, Dag1, Dagla, Dapp1, Dars2, Dazap1, Dazl, Dcdc2c, Dclre1c, Dcp1a, Dcun1d5, Ddb2, Ddhd1, Ddhd2, Ddr2, Ddx10, Ddx21, Ddx3y, Ddx51, Decr2, Def8,
Defa31, Dennd3, Dennd5a, Depp1, Derl2, Des, Dffb, Dgka, Dgke, Dhcr24, Dhrs7, Dhx8, Dhx9, Dido1, Dio1, Dlg3, Dmkn, Dmrtc2, Dmwd, Dmxl1, Dnaja3, Dnaja4, Dnajb13, Dnajc16, Dnajc17,
Dnajc25, Doc2a, Doc2b, Dock3, Dock7, Dohh, Dolpp1, Dpagt1, Dpep1, Dpp8, Dpy30, Drap1, Drd2, Dsg4, Dsp, Dst, Dtnbp1, Dtwd1, Dus4l, Dusp18, Dynlrb1, E2f1, E2f6, Eaf2, Echdc3,
Eci3, Eda2r, Edn3, Eea1, Eepd1, Efcab14, Efcab7, Efemp2, Efnb1, Egfl7, Egr2, Eif1ad, Eif2a, Eif2b1, Eif2b4, Eif4e, Eif5b, Elf2, Elmo1, Elmo2, Elovl3, Emc2, Eml6, Enpp4, Epg5,
Epor, Epsti1, Eral1, Exoc8, Exosc10, Extl3, Eya1, Eya2, Faah, Fadd, Fads2, Fam110d, Fam120c, Fam149a, Fam199x, Fam20a, Fam241a, Fam3c, Fam76a, Fam89b, Fank1, Fap, Farp1, Fastkd3, Fat3,
Fbh1, Fbn1, Fbxl13, Fbxl17, Fbxl5, Fbxo3, Fbxo41, Fbxo45, Fbxo46, Fbxo47, Fbxw4, Fbxw7, Fbxw9, Fchsd2, Fgd5, Fgf10, Fgfbp1, Fgfr2, Fhl5, Fhod3, Fkbp14, Fkbp9, Fkrp, Flrt3, Flt4,
Fmr1nb, Fnbp4, Folh1, Fosl2, Foxj1, Foxj3, Foxk1, Foxo1, Foxp1, Fpgs, Fpr1, Fryl, Fscn3, Fstl1, Fuca2, Fut8, Fxyd4, Gabrb3, Gabrg2, Gak, Galc, Gale, Galnt10, Galnt13, Galnt18,
Galnt6, Gapvd1, Garem1, Gata1, Gata4, Gbf1, Gbp2b, Gcsam, Gdf5, Gdnf, Gemin7, Get3, Gfy, Gid4, Gimap3, Gin1, Gje1, Gk5, Gldc, Gldn, Glipr1, Glrx3, Gls2, Glyat, Gmds,
Gmppa, Gmppb, Gnaq, Gnb5, Gnpda1, Golga1, Golga2, Golt1b, Gp1ba, Gpr162, Gpr176, Gpr22, Gpx5, Gpx8, Grhpr, Grik3, Grk5, Grm8, Grpel2, Grpr, Grtp1, Gss, Gstcd, Gsto2, Gtf3c1,
Gtf3c2, Gtf3c4, Gtpbp1, Gtsf1, Gucy1b2, H2ac23, H4c6, H6pd, Habp2, Hacd1, Hccs, Hcfc2, Hdgf, Herc1, Hibch, Hic1, Hid1, Hipk2, Hk1, Hmg20b, Hmgb3, Hmgn3, Hnf4a, Hnf4g, Hnrnpab,
Hnrnph1, Homez, Hook1, Hoxb3, Hoxb9, Hoxd13, Hpcal1, Hps5, Hs3st2, Hscb, Hsfy2, Hspa12a, Hspa4, Htr2b, Iba57, Ibtk, Idh2, Ido1, Ido2, Ids, Idua, Ier3, Ier3ip1, Ifitm1, Ifna14,
Ifnar2, Ifng, Ifnlr1, Ift38, Ift74, Igbp1, Igf1, Igf2, Igf2r, Igsf10, Igsf21, Igsf23, Igsf6, Il12a, Il12b, Il21, Il33, Il4, Il9r, Ilk, Ilrun, Impact, Inafm1, Inha, Inka1,
Insig1, Ints7, Ip6k2, Ipmk, Ipo4, Ipo9, Ippk, Irak3, Irgq, Irs4, Irx5, Itga11, Itgae, Itgam, Itgb5, Itih5, Itprid1, Iws1, Izumo1r, Jade2, Jak3, Jdp2, Josd2, Jph4, Kank1,
Kat14, Kat6b, Katna1, Kazn, Kcmf1, Kcna4, Kcne3, Kcnh2, Kcnh5, Kcnj3, Kcnj8, Kcnk9, Kcnmb1, Kcnn1, Kcns1, Kdm1a, Kdm8, Kif21b, Kif3a, Kif5b, Kif9, Kifbp, Klf11, Klf4, Klhl11,
Klhl22, Klhl26, Klhl29, Klhl6, Klhl9, Klrk1, Kmt2c, Kmt5a, Kndc1, Knop1, Krabd3, Krit1, Krt28, Krt33a, Krt4, Krt86, Krtap1-4, Krtap3-1, Ktn1, Lama4, Lama5, Lamb1, Lamp3, Larp1, Lat,
Lat2, Lbh, Lcn2, Lcor, Ldhb, Lect2, Lep, Lgals6, Lgals9, Lias, Lif, Lin54, Lins1, Lipe, Lmbr1, Lmo1, Lmo7, Loxl2, Lratd1, Lrg1, Lrrc3, Lrrc45, Lrrc57, Lrrc7, Lrrc74b,
Lrrcc1, Lrrk1, Lrwd1, Lsm1, Lsm2, Lsr, Ltbp1, Ly6h, Lypd8, Lyplal1, Lyrm2, Lyrm7, M6pr, Macrod2, Mad2l1bp, Mafk, Mageb16, Mageb4, Magi1, Maneal, Map2k6, Map3k15, Mapt, Marchf7, Mark4,
Mat2a, Matn1, Mbd5, Mboat2, Mbtps2, Mc2r, Mc4r, Mchr1, Mcoln3, Mcph1, Mctp2, Mdm2, Mdn1, Med28, Medag, Megf9, Meig1, Meox1, Mep1a, Mep1b, Mettl3, Mex3b, Mfn1, Mgat4c, Mgat4d,
Mgat5, Mgl2, Mgme1, Mib1, Micall2, Micu3, Mier2, Mindy3, Mip, Mkrn3, Mlec, Mlh3, Mllt3, Mlst8, Mmab, Mmp16, Mmp25, Mob3c, Mon1a, Mosmo, Mospd3, Mov10, Mpi, Mpl, Mpo,
Mprip, Mroh2b, Mrpl13, Mrpl16, Mrpl23, Mrpl38, Mrps25, Mrps30, Msantd2, Msi1, Msi2, Mslnl, Msn, Mtch2, Mtcl2, Mterf2, Mthfsd, Mtmr3, Mvb12a, Mxi1, Mydgf, Myh14, Mylk, Mylk3, Myo3b,
Myo9a, Myo9b, Myom1, Myot, Myt1l, N4bp3, Naa10, Naa38, Nadsyn1, Nagk, Nagpa, Napepld, Nbeal1, Nbn, Ncaph2, Ncor1, Ncor2, Ncs1, Ndufs3, Necab1, Necab3, Nek1, Nek8, Neurod4, Neurod6,
Nfat5, Nfatc1, Nfib, Nfrkb, Nfs1, Nfyb, Nin, Nipal2, Nkain3, Nkx1-2, Nkx6-2, Nlgn2, Nop14, Nop16, Notch3, Noxred1, Npr1, Npr3, Nprl2, Nqo2, Nr1d1, Nrbp1, Nsd2, Nsd3, Nsl1,
Nsmaf, Nt5c2, Nt5dc3, Nt5e, Nubpl, Nucks1, Nudt9, Numbl, Nup160, Nupr1, Nwd1, Nxf7, Oaf, Oaz1, Odad4, Ogfrl1, Ogt, Oip5, Ola1, Opa1, Oprl1, Oprm1, Optc, Ormdl3, Osbp,
Otoa, Ovca2, Oxr1, P2rx1, P2rx6, P2ry6, P3h4, Pacrgl, Pam, Pan2, Pank2, Paqr4, Parg, Parn, Parp11, Parp3, Parp8, Pcdh20, Pcdh8, Pcdhac1, Pcdhga7, Pcdhga8, Pcdhgb4, Pced1b, Pcnx4,
Pcp4, Pdcd6, Pde10a, Pde4dip, Pdgfc, Pdk3, Pdlim1, Pdlim2, Pdyn, Pdzd2, Pdzrn4, Pex11a, Pex5l, Pfdn1, Pfdn5, Pfn4, Pfpl, Pgap6, Pgc, Pglyrp4, Pgp, Phf20, Phf20l1, Phf6, Phip,
Phlda1, Pias4, Pigr, Pigw, Pik3c2b, Pik3r4, Pim2, Pink1, Pinlyp, Pip, Pip4p1, Pipox, Pja2, Pkig, Pklr, Pkn1, Pknox1, Pkp4, Pla2g5, Plcg2, Plcl2, Plec, Plekhf2, Plekhg3, Plod1,
Plpp3, Plppr5, Pls3, Plscr1, Plxna1, Plxnb1, Pmel, Pmpca, Pmpcb, Pnisr, Pnkd, Pnoc, Polr1b, Polr3b, Pom121, Pomgnt2, Pop4, Ppcdc, Ppfibp2, Ppil1, Ppip5k1, Ppip5k2, Ppm1a, Ppp1cc, Ppp1r2,
Ppp2r3a, Ppp4c, Ppp4r3b, Ppp4r4, Ppp6r2, Prdm4, Prdx5, Prex2, Prkaa2, Prkar2b, Prkcg, Prkdc, Proca1, Prom1, Prorp, Pros1, Prpf3, Prpf39, Prr15, Prss33, Prss3l, Prss53, Psip1, Psmd11, Psmd5,
Pten, Ptgir, Ptgs1, Ptp4a2, Ptpmt1, Ptpn22, Ptpre, Ptprk, Ptprz1, Ptrh2, Rab11a, Rab17, Rab2a, Rab43, Rab4b, Rab6a, Rab8a, Rabgap1l, Rabl3, Rad23a, Rad51ap1, Rad51ap2, Radil, Radx, Rai2,
Ralgapa1, Ralgps2, Rap2a, Rapgef1, Rapgefl1, Rasef, Rasl10a, Rasl11a, Rassf8, Rb1cc1, Rbbp4, Rbbp6, Rbbp7, Rbm11, Rbm18, Rbm34, Rbm38, Rbm39, Rbm7, Rbm8a2, Rbpj, Rccd1, Rchy1, Rdh13, Recql,
Recql4, Relt, Reps2, Resf1, Ret, Retn, Retreg3, Rexo4, Rfc1, Rftn1, Rfx3, Rgp1, Rgs17, Rgs3, Rhbdd2, Rhd, Rhobtb3, Rhoh, Rhot2, Ric3, Rims4, Rin1, Rit1, Rita1, Rmnd5b,
Rnf111, Rnf146, Rnf150, Rnf167, Rnf19a, Rnf2, Rnf212, Rnf214, Rnf44, Rnf8, Robo4, Ropn1, Ror2, Rora, Rp1, Rpap2, Rpe, Rpgrip1, Rpl27a, Rpl34, Rpl9, Rps17, Rps19bp1, Rps21, Rps6ka5,
Rpsa, Rpusd3, Rrm2, Rspo1, Rtn4r, Rubcnl, Rusc1, Rwdd3, S1pr3, S1pr4, Saal1, Sack1f, Sall4, Samd14, Samsn1, Sat2, Saxo6, Sccpdh, Scgn, Scml2, Scn2a, Scn3b, Scn4a, Scn8a, Scn9a,
Sctr, Sdc1, Sdcbp2, Sdhaf4, Selenbp1, Sema4d, Sema5b, Sephs2, Septin2, Septin7, Serinc2, Serp1, Serpinc1, Setd1a, Setd5, Sf3a2, Sf3b2, Sfr1, Sfxn1, Sgca, Sgms2, Sgpp2, Sgsh, Sh2d7, Sh3glb1,
Sh3rf3, Sh3yl1, Shcbp1, Shisa5, Shox2, Shq1, Siglecl2, Sipa1l2, Skp2, Slc12a6, Slc13a4, Slc15a1, Slc16a10, Slc17a1, Slc18a1, Slc1a4, Slc22a12, Slc24a1, Slc24a2, Slc24a5, Slc25a2, Slc25a24, Slc25a4, Slc25a44, Slc26a8,
Slc2a4, Slc32a1, Slc35a5, Slc35d1, Slc35f3, Slc35h1, Slc36a2, Slc38a9, Slc43a3, Slc48a1, Slc4a1ap, Slc4a5, Slc4a7, Slc4a9, Slc60a1, Slc6a2, Slc6a8, Slc7a7, Slc7a8, Slc8a1, Slf1, Slmap, Smad1, Smagp, Smc2,
Smg9, Smim8, Smndc1, Smox, Smyd5, Snapc3, Snapc5, Snf8, Snrnp27, Snx13, Snx2, Snx30, Snx31, Sobp, Sorbs1, Sorcs2, Sostdc1, Sox2, Sox5, Spaca3, Spata9, Spc25, Spint2, Spock2, Spred2,
Spring1, Sprr2d, Spry1, Spry4, Sptbn1, Sptssa, Src, Srd5a1, Srm, Srrt, Ssbp1, Ssbp3, St14, St8sia2, St8sia6, Stab1, Stag1, Stambpl1, Stard8, Stat3, Stau1, Stk26, Stk31, Stk32b, Stmn3,
Stoml1, Strip1, Stt3a, Stxbp5l, Stxbp6, Suclg2, Suco, Sulf1, Sult1e1, Sumo3, Sun3, Sun5, Surf1, Susd5, Suv39h1, Sv2b, Sv2c, Svil, Syap1, Synj2bp, Syp, Syt15, Syt7, Tab1, Taf1,
Taf6, Tardbp, Tasor, Tax1bp3, Tbc1d2b, Tbc1d4, Tbc1d9b, Tbccd1, Tbx1, Tbxas1, Tceal8, Tcf7l2, Tcp11l2, Tdrd1, Tek, Terb1, Tert, Tesk2, Tex12, Tex46, Tfpi2, Thap4, Thbd, Thbs3, Tial1,
Ticam1, Timm22, Timm23, Timm44, Timm50, Timp2, Timp4, Tipin, Tjap1, Tktl1, Tlcd3b, Tldc2, Tle4, Tlr3, Tmc5, Tmed1, Tmed3, Tmem14c, Tmem154, Tmem178b, Tmem179b, Tmem186, Tmem229a, Tmem50b, Tmem52b,
Tmem69, Tmem74, Tmprss11d, Tmtc3, Tnfrsf8, Tnfsf13b, Tnk2, Tnks, Tnp1, Tnpo1, Tnrc6c, Tomm40l, Tpi1, Tpst1, Traf3, Traf3ip2, Trappc2b, Trappc6a, Trappc6b, Trib3, Trim35, Trim42, Trim44, Trim61, Trim65,
Trim69, Trmt10c, Trpc4, Trpt1, Tshr, Tslp, Tspan12, Tspan33, Tspan8, Tspyl1, Ttc27, Ttc9c, Ttk, Ttll8, Ttyh1, Ttyh3, Tuba1b, Tubal3, Tubgcp3, Tubgcp5, Tuft1, Twnk, Tyk2, Tysnd1, Tyw3,
Uba7, Ube2l6, Ubl4b, Ubxn8, Ucn, Ucp2, Ugt1a9, Unc79, Uncx, Unkl, Upp1, Uqcr11, Uqcrq, Uri1, Urod, Usp27x, Usp44, Usp45, Usp48, Usp53, Utp25, Vamp1, Vapa, Vat1, Vav1,
Vav2, Vegfc, Vmp1, Vps29, Vps33a, Vps37c, Vps45, Vsnl1, Vstm2l, Vstm4, Vwa3b, Vwce, Wapl, Wdr18, Wdr27, Wdr41, Wdr48, Wdr70, Wdr81, Wfdc1, Wiz, Wnt11, Wnt4, Wnt7a, Wrnip1,
Wwc2, Xk, Xpa, Yeats2, Yipf1, Yipf6, Ythdf3, Ywhab, Zbtb10, Zbtb14, Zbtb22, Zbtb25, Zbtb45, Zc3h14, Zcchc3, Zdhhc20, Zdhhc24, Zdhhc7, Zfp1, Zfp2, Zfp90, Zfp957, Zic1, Zkscan8, Zmat2,
Zmym1, Zmynd19, Znhit3, Znrf4, Zranb2, Zswim3, Zwilch
